Gene list: CRCGN016_MCF10A.TP53.M_24H:L19
Species: Homo sapiens
Database: Harmonizome dataset Carcinogenome Chemical Perturbation Carcinogenicity Signatures
Description: atrazine 99.97 um perturbation at 24 h in MCF10A.TP53.M (Carcinogenome)
Set type: small molecule perturbation
Association: gene-small molecule perturbation associations by differential expression of gene following small molecule perturbation
Measurement: gene expression by L1000 assay

Increased expression (51):
SPAG4, HMOX1, MAMLD1, UBQLN2, FGFR4, AGR2, PEX12, ENOSF1, CDK19, PRPS2, PGK1, WNT2, TRIM24, MYO9A, PKIG, RBBP7, MAGEA12, ZFYVE21, LOC100533997, VAPB, TFB1M, CD302, ANKMY2, SATB1, ZBTB38,
CRTC3, PRKAB1, MTR, MAGEA6, CCSER2, RANGRF, S100P, TTC19, FER, FOXC1, KLHL27, F8, MRPL34, PIGP, NR3C2, NUBPL, SERF1A, LTBP1, MAGEA2B, APPL1, COQ8A, DHRS2, TUBGCP4, PIR, NDUFAF3,
RPL18

Decreased expression (65):
BASP1, KIF14, TUBA4A, GOLT1B, TXNDC9, TRAPPC3, SUPV3L1, G3BP1, COTL1, MAP4K4, TMEM127, ATP6V1D, TSSC4, KCNK12, ZFYVE26, TAF5, RBM38, RECQL, SLC30A1, PANX1, MT1X, INTS13, CDC73, PRR36, ZDHHC13,
STK25, DOK3, DNA2, RAI14, SLC12A9, COL8A2, LMAN2L, UBIAD1, TBC1D17, ZBTB48, ANAPC2, RAD51AP1, MAP7D1, H2AC6, SLC38A12, UBTD1, PPP6R2, CLASRP, ZNHIT2, REV1, CEP164, TM7SF3, NCLN, PSD4, ZFTRAF1,
ASPM, SCAMP4, PEF1, KLHDC2, QTRT1, PIAS4, THBS3, L1CAM, CD79B, TMEM132A, KRT14, PRCP, TUFT1, ATOX1, GZMM
